Organism: Homo sapiens
Source: Harmonizome dataset LINCS L1000 CMAP CRISPR Knockout Consensus Signatures
Set type: gene perturbation
Association: gene-gene associations by differential expression of gene A following perturbation of gene B
Measurement: gene expression by L1000 assay

Increased expression (249):
CHAC1 MAGEA3 DNAJA3 SOX9 MBOAT7 KRT17 C1S SERPINB5 SIK1 DLK1 SLC39A14 COL6A2 TXLNA TGFBI PLXNC1 MAN2A1 CA2 COPS7A SLC6A8 VCAM1 COL15A1 C1QB HSPA1A CXCL9 ALDH1A1
KRT14 STC2 MCOLN1 PLTP NNMT AKR1B10 ASNS GOLGA8A C1R HHEX HMGCS1 JCHAIN HMGCS2 HS2ST1 TSC22D2 PMP22 EGR1 FABP4 SLC38A1 ATF3 SH3BP4 CDK5RAP3 YBX3 SPINK1 INHBB
MAGEA12 AMIGO2 TYMP MMP11 TNS3 C1QA MAPK6 GSTA1 DHRS2 TFAP2C CTSA NEAT1 STC1 POU2AF1 DNAJB2 H2BC12 NR4A1 SERPINA1 RHOB PDGFD ABHD3 DUSP5 PKP1 CPS1 PDLIM4
JUNB CCNA2 PHACTR2 OSBPL10 CD163 SMPDL3A RBPMS HIC2 MTUS1 SYNM CD40 DDX21 PCSK6 EIF5B CLEC2B RTL8C TRIM29 GNA11 ACADVL CEBPB SERPING1 SLC16A1 TSEN34 SLC31A2 PLXND1
TRIB3 TUFT1 SUB1 SLC25A1 MARCKSL1 SDC4 AMDHD2 MAP7 CRISPLD2 GREM1 PLSCR3 ABCC1 RHOBTB3 KRAS PPL PARP12 AKR1C3 SULT1C2 HSD17B2 PLXNA1 SLC24A3 MRPS30 MITF RBM47 TBX3
GEM CD209 MTCL1 HSPA6 KPNA6 CILP PRSS3 TM4SF4 HK2 FGB TM4SF1 FSTL1 SCARB1 HERPUD1 CDIPT HGS PLXNB2 SSX1 TNFAIP1 EPHA2 TARS1 TGM3 DPYSL3 CYFIP1 ADRA2A
APOLD1 H1-0 KLK11 EGLN3 FOXF2 PAEP CD55 DDX3X PLEKHM2 FOXO3 MAGEA1 H1-2 WDR13 TAX1BP3 IL32 GOLM1 GNG11 LY96 ZNF638 SLCO4A1 CDC42BPB TMEM158 PAX5 RABEP2 PTK2
SUN1 SLC7A1 IGFBP5 KCNJ2 TMEM176B CHIC2 KRT6A DRAM1 TPP1 FNDC3B FDXR A2M ARNT2 IGF1R VCL PLOD2 PLEKHA5 MAGEB2 DDAH1 CLTB DROSHA SCGN KRT16 ATP6V0A1 TTR
ZEB1 SPATS2L ZZEF1 RIN2 PRKACB NMU LUC7L3 GOLGB1 SERPINB2 INSR P3H2 INPP4B PACSIN2 MINK1 KRT6B DIO2 NOTCH2 HIP1R TTLL12 MAP3K3 SPATA20 MED15 BICC1 SLC3A2 EDRF1
DRC9 RRAGD CXCL13 RND3 GBP2 WDR7 FOXN3 NCOR2 KLK10 CXCR4 CST3 COL5A2 BRD4 REG1A VWF SDC3 FLT1 TMEM165 BTBD3 PLVAP CCL19 DSC2 AKAP10 PRPS2

Decreased expression (250):
LTF SPRED2 BPHL UCHL1 ALOX5AP AUTS2 MAL CST7 CYP4B1 SNAP25 S100A9 COG7 LCP1 MATN2 S100A8 PECR ESR1 ARMCX1 ZIC1 NVL CLEC11A S100B SCGB2A1 FAM107A TARP
LCN2 ITGA4 FIS1 PLP1 EMP2 HIP1 SYBU TUBB2B MMP8 SLC4A4 SNHG32 CD9 GPM6B PMP2 SYT1 ABCG2 BCHE SORL1 WFDC2 DAZAP2 FAR2 IL2RG PPP1R9A NME4 ACOX2
SFRP4 ELANE GPX7 CTSD CHI3L1 DPEP1 NPIPB3 CYBA TMEM255A GPR183 AZU1 XPO7 ID4 GPM6A IGLL1 AZIN1 SCGB1A1 EYA2 POLR2L RNF125 TSPAN31 SIX1 KRCC1 LYRM4 PRKCQ
SLC44A4 PCYOX1 NDUFA7 DEFA4 NREP IFITM1 LTA4H TRAPPC6A ADGRL2 BPI DEGS1 GYPC ITM2A MS4A3 PRTN3 FLRT3 PTK2B CYP1B1 CD3D NME5 DHFR SPOCK2 AP1S1 CAPG BEX1
BCL2A1 SIRT5 MRPS16 CACNA2D2 DDX11 ATP1A2 ARL3 VPREB1 ACOT13 RPS14P3 PRRG4 LAMP3 GGH CLDN3 FAM171A1 PTPRN2 GNA13 POLR2I CTSG CEP15 CEACAM8 LEFTY1 S100A4 NFATC3 NUDT9
MRPL17 PTGER4 ADD3 LPXN RAB25 PHLDA1 ARID4A NQO1 DNTT MNAT1 CLEC5A MRPL48 GAP43 PCSK1N BAX C1orf54 TGFBR2 PPP1R16B RGS1 FXYD1 RGS10 ANXA6 LAPTM5 NEBL LTB
PADI2 CEMIP SLC16A4 TREM1 TFPI2 MPO MRPL23 SIGIRR PLAAT4 NKG7 RCBTB2 PITPNC1 CAMP CSTA SLC1A1 PENK SSBP2 RAB11FIP1 PTPRC IGFBP2 CTSS HBB LTBP1 LSM7 SLPI
DSCC1 NTHL1 GPSM3 MSMB SSR1 CLNS1A KCTD12 BCL11A ADK MMP1 PCOLCE2 NEFH CRABP2 AZGP1 OLFM1 B3GNT2 LITAF GATC NMRK1 IRX5 CD1E SELENOW RPRD1A PPP3CB ADO
OLR1 WIF1 PIN1 EDNRA FOLR1 CCL5 PLLP ASCL1 MRS2 DENND1B EXOC5 ACTR2 LZTS3 MRPS18A NUDT21 PGAP1 RAD54B RNASE2 PAK1IP1 PHLDA2 RETN KCTD20 GFRA1 LSM3 MAGEH1
COA1 CD52 LSM2 STMN2 TAC1 CTSW HPGD MAP1B CYBB CRELD2 TEX30 KCNK12 GUSBP3 STEAP1 MAP9 TSPAN1 MREG COPS6 PBX3 SPRY2 RAG1 CNPY3 NRN1 ASRGL1 SALL2

Gene list: CYP11A1
cytochrome P450, family 11, subfamily A, polypeptide 1. This gene encodes a member of the cytochrome P450 superfamily of enzymes. The cytochrome P450 proteins are monooxygenases which catalyze many reactions involved in drug metabolism and synthesis of cholesterol, steroids and other lipids. This protein localizes to the mitochondrial inner membrane and catalyzes the conversion of cholesterol to pregnenolone, the first and rate-limiting step in the synthesis of the steroid hormones. Two transcript variants encoding different isoforms have been found for this gene. The cellular location of the smaller isoform is unclear since it lacks the mitochondrial-targeting transit peptide. [provided by RefSeq, Jul 2008] (NCBI Entrez Gene Database, 1583)
Link: https://ncbi.nlm.nih.gov/gene/1583
